Gene set: levocabastine-3509
Species: Homo sapiens
Database: Harmonizome dataset CMAP Signatures of Differentially Expressed Genes for Small Molecules
Set type: small molecule perturbation
Association: gene-small molecule associations by differential expression of gene following small molecule perturbation
Measurement: gene expression by microarray

Increased expression (99):
ACTA1, AMOT, ARFGEF2, ARHGEF2, ARPIN, ATP6V0A2, C8orf44, CA4, CACNB1, CAPN9, CCT8, CD6, CD83, CDC42BPA, CDH11, CES3, CFLAR, CHST5, CLIC5, COPZ2, CRAT, CRTC1, DBP, DDR1-DT, DICER1,
DNAJC4, DOP1B, EHF, EMC3, EXT1, FADS2, FGFR1, GJA4, GRIN2B, GSTP1, GTF2A1, H3C7, HEY2, HMOX1, ID2B, IFT140, IGHMBP2, INHBA, IRF4, ISG20L2, ITGB3, ITIH2, KANK1, KCNAB1, KCNS1,
LAPTM5, LMAN1, LYVE1, MLLT10, MX2, MYRF, NF1, NFATC1, NR4A1, NR6A1, NUP188, ODAD2, OGFR, PDCD6, PFKFB2, PHEX, PPARA, PQBP1, PXDC1, RAB3IL1, RAB6B, RALGPS2, RBM12B, RFXAP, RGS2,
RRAGD, S100A13, SDC2, SDC3, SEMA4G, SEMG2, SFTPD, SKIL, SLC12A4, SLC25A30, SLC7A1, SOX21, SPOCK2, SRSF6, STK11, TLK1, TMCC2, TMPRSS15, TSSK2, UNC93B1, WSB1, ZNF358, ZNF44, ZZEF1

Decreased expression (98):
ABI3BP, ACSF2, ADCY6, ADGRG2, ALPK1, ARMC6, ASPSCR1, ATP13A2, BAG4, BAHCC1, BCORL1, BPGM, BTBD2, BTD, C14orf93, C19orf73, CBX4, CCP110, CINP, CORT, DYRK3, EHMT1, ETS2, FBXL6, FCHO1,
FKBP1B, FKBP5, FLT4, FUZ, GLB1L2, GLI3, H1-3, H2AC18, HECTD3, HSD17B1, HSPA1L, INCENP, IP6K2, KCNG1, L2HGDH, LAMA5, LARP6, LHX6, LOC730101, LRRC20, LRRC61, LY6G5C, LZTFL1, MAN2B1, MANBA,
MAPKBP1, METTL2B, MFAP2, MGC12488, MSRA, NAGPA, NES, NPFFR1, NPTX1, P3H1, PIGH, PLA2G3, PLD3, PNPLA6, POPDC3, PRRG2, PRSS22, PTDSS2, PTK6, QSER1, RASL11B, RNF25, S100A4, SIRT6, SLC25A23,
SLC9A8, STX5, STXBP2, SUV39H1, TAF15, TAOK1, TDRD1, TICAM1, TMEM115, TNFSF9, TRAIP, TRIM25, TTBK2, TUBA3D, UBQLN4, UBXN6, VAX2, XRCC3, YEATS2, ZNF16, ZNF254, ZNF282, ZNF574
